Organism: Rattus norvegicus
Source: Enrichr library DrugMatrix
Set type: genes differentially expressed in rat or human cells and tissues after a compound
Resource: https://ntp.niehs.nih.gov/drugmatrix/

Up-regulated or higher (314):
LOC685548, Fech, Pdia3, Atp5f1d, Pfdn5, Hipk1, Supt16h, Akr1b1, Gspt1, Rps19, Rraga, Dock8, Mdh2, Arf5, Cacybp, Thada, Vcam1, Snx3, Ndufb7, Sert1, Dusp7, S100a9, Mfge8, Canx, Zeb1,
Psmb7, Rab6a, Trim28, Rab11b, Smad5, Ccdc47, Ca2, Atp1b3, Tcp1, Cox7b, Bzw1, Cd36, Rnps1, Cycs, Snx5, Calm2, Slc7a9, Cd8a, Sesn1, Cd40, Lck, Rpl39, Mcl1, Cope, Prdx4,
Tfrc, Ndufb11, Rfc1, Pnp, Atp5mc2, Mcm4, Rps6, Slpi, Tubb4b, Rps20, Selenop, Sdf4, Cxcl10, Gypc, Lrp1, Plac8, Lbr, Gabarap, Eif5, Hspa5, Creld2, Hmox1, Bin1, Hnrnpa1, Bpgm,
Nlgn2, Cdk1, Prdx2, Ppp1r18, Anapc11, Btg2, Gask1b, Nudt21, Sdhd, Hck, Fcgr3a, Eif3a, Vps29, Npm1, Ccz1, Dek, Psmb3, Rpl10a, Ep300, Adam10, Ly86, Adprs, LOC120102456, Puf60, Fam111a,
Psmb9, Prph, Atp6v1c1, Tmcc2, Ctsz, Atp5po, Sptbn1, Gpnmb, Apoa1, Col4a1, Kansl2, Cyb561a3, Manf, C17h6orf62-ps1, Itgb2, Peli1, Kel, Taldo1, Gdi2, Mob1a, Uso1, Plrg1, Hprt1, Copb2, Gadd45a,
Selenoh, C1h11orf58, Ifit1, Tmem9b, Mrps23, Cnn2, Nup153, Vamp5, Dynll1, Kmt2e, Ppp2ca, Tprg1l, Anapc5, Furin, Hspe1, Rps15, Cd63, Rpsa, Lamp1, Tpm4, Pttg1ip, Babam2, Phospho1, Alox15, Rb1,
Ostf1, Idh3g, Irf1, Raly, Cox7a2l, Snw1, Nxt1, Tmed2, Ldha, Arhgdib, Itm2c, Cmpk1, Fermt3, Atp5mc3, Cd48, Tuba1b, Bri3, Ddx6, Zfp410, Eef1e1, RGD1561181, Psmd4, Gclm, Iah1, Gda,
Papolb, Dhrs1, Sparc, Cpne3, Rrm1, LOC498277, Btf3, Ppp1r12c, Cp, Ssr2, Srgn, Rbm39, Cdipt, Emb, Psma1, Rpl23, Bcas2, Myh9, Cdr2, Selenow, Khk, Pik3cd, Fzd5, Ptprc, Dstn,
Ak3, Ctss, Pgk1, Tfdp1, Comt, Rad23b, Psmc4, Cdc42, Mkrn1, Csrp1, Ercc3, Ctcf, Inhbe, Spcs3, Sltm, Pcna, Popdc2, Ubqln1, Hmgb2, Psma5, C1qb, Ifrd2, Psma2, Nedd4, Npc2,
Srm, Fbxl5, Rack1, P4hb, Psmd6, Hemgn, Urah, Vps25, Mrfap1, Crlf3, Mrpl17, Ddx39a, Ldhal1, Lsp1, Pnrc2, Txn1, Srsf11, Creg1, Tln1, C1h19orf12, Cd44, Nubp1, C1qc, Ccr7, Eef1g,
Ppp1cc, Prdx1, Gripap1, Srrm1, Erp29, Rpl12, Cxcl12, Zbtb7a, Acta2, Trir, Gbp2, Ndufb10, Sub1, Prps1, Pdia4, Hnrnpf, LOC641523, Isy1, Rpp14, Prkar2a, Atp5pb, Araf, Ypel3, Ctsc, Ttyh3,
Psme4, Abcc1, Psmc2, Mesd, Tbca, Eif4a1, Lgals3bp, Calm3, Anxa1, Wbp2, Dazap1, Rpl10, Med1, Ets1, Vim, Tspan8, Jak3, Acyp1, Ube2b, Tmbim6, Ccna2, Prg2, Atp5f1c, Tubb5, Timm23,
Srsf5, Map3k12, Sec22b, Cdc25b, Grn, Cd53, LOC120101643, Sod1, Rps11, Ppp2r1b, Slc48a1, Top1, Psma6, Pnrc1

Down-regulated or lower (286):
Abcb6, Abhd8, Abi1, Acd, Adgre5, Adsl, Ahcy, Akap17a, Akt2, Alpk3, Anapc2, Ankrd10, Ankrd13c, Aqr, Arhgef18, Arl5c, Arl8b, Arrb2, Asic3, Asxl1, Atg12, Atp5f1a, Atp5mc1, Atp6v0b, B3GNT1,
Baat, Banf1, Blk, Bnip3l, Brk1, Bzw2, C1h9orf40, C1qa, C1qbp, C9h2orf69, Capn15, Carhsp1, Cavin3, Cblb, Ccl6, Ccng1, Cd74, Cdk11bl1, Cdv3l1, Ceacam9, Cggbp1, Chchd3, Chmp5, Cib1, Cic,
Clk3, Cln8, Clta, Cltc, Cndp1, Cnot10, Cnp, Cops2, Cops6, Ctla2a, Cxcl16, Cxxc5, Dapk1, Ddx42, Dhx38, Diaph1, Dnajc9, Dusp2, Dync1i2, Dyrk2, Ece1, Eif5b-ps1, Erap1, Ewsr1, Fam120a,
Fam193b, Fam98c, Fcgrt, Fcmr, Fcna, Fmnl2, Fmnl3, Fth1, Fundc1, Ghdc, Gldc, Glod5, Glrx3, Glul, Gmfg, Gpha2, Gpsm3, Gpx3, Gsta2, Gstp1, Haus4, Hcfc1r1, HIAT1, Hif1a, Hk1,
Hmbs, Hmga2, Hrg, Hspa8, Hypk, Ibsp, Ifngr1, Ikzf5, Il18, Ip6k1, Kank1, Katnbl1, Kcna2, Kcnn4, Kmt2c, Kpna3, Lage3, Lcp1, Lcp2, Lgals3, Limk1, LOC100910973, LOC366772, Lsm5, Lyl1,
Lypla2, Lyz2, Man1a1, Marchf6, Mgat3, Mgp, Mif, Minpp1, Mphosph8, Mrps5, Msl2, Mta2, Mtus1, Mxd4, Myo9b, Ndufa3, Ndufa5, Ndufb8, Nek9, Cbfb, Ninj1, Nisch, Nme2, Nop10, Notch2,
Nufip1, Nup210, Nup93, Pabir1, Pacc1, Pan3, Papss1, Park7, Pcbp1, Pck2, Pdcd6, Pecr, Pgam1, Pip5k1c, Pkd2, Pklr, Pld2, Pon2, Ppp1cb, Ppp1r9b, Ppp4r3a, Prmt2ip, Prpsap2, Prr13, Psmb4,
Psmd13, Psmd2, Psme2, Ptcd3, Ptpa, Ptpn11, Ptpn18, Ptpn6, Ptpn7, Pts, Rab5if, Rai14, Ranbp9, Rapsn, Rbis, Rbm10, Reck, Rfx1, Ripk3, Rita1, Rmi1, Rmnd5a, Rnase4, Rnasek, Rnpc3,
Rpl21, Rpl32, Rpl35a, Rpl6, Rps17, Rps3a, Rps5, Rps7-ps20, Rps8, Rrp7a, Rsad2, RT1-Da, Runx1, S100a4, Sars1, Scn4a, Sec11a, Septin1, Septin2, Septin9, Serpini2, Sh2b1, Sh3bgrl3, Shmt2, Sik1,
Skap2, Slc40a1, Slc7a12, Smap2, Smox, Snrnp27, Snrpel1, Snx2, Son, Sorbs1, Spic, Spon2, Srrm2, St3gal6, Stk38, Stmn1, Stt3b, Stx1b, Sugp2, Tacr1, Tap1, Tardbp, Tbce, Tcf7, Tcp11l2,
Tlnrd1, Tmed9, Tmem134, Tmem176a, Tmem256, Tmod1, Tnf, Tollip, Tpt1, Triobp, Trnt1, Tsc22d4, Tyrobp, Ube2j2, Ubl3, Uhrf2, Unc93b1, Uqcrh, Urod, Usp2, Usp5, Vamp4, Vdac2, Vdr, Vps51,
Vps72, Wbp1l, Wdr1, Xpo7, Ypel4, Ywhae, Zc3h15-ps3, Zfand6, Zfp36l2, Zfp644, Zfp868

Set: Cytarabine-23 mg/kg in Saline-Rat-Spleen-1d
